Gene list: STF-31
Species: Homo sapiens
Database: Harmonizome dataset LINCS L1000 CMAP Chemical Perturbation Consensus Signatures
Set type: small molecule perturbation
Association: gene-small molecule associations by differential expression of gene following small molecule perturbation
Measurement: gene expression by L1000 assay

Increased expression (4):
LIMD2, RELB, KRTAP5-9, DNM1L

Decreased expression (11):
- RPS4Y1 (ribosomal protein S4 Y-linked 1)
- COG7 (component of oligomeric golgi complex 7)
- EGR2 (early growth response 2)
- SH2D3C (SH2 domain containing 3C)
- ADO (2-aminoethanethiol dioxygenase)
- HSPA8 (heat shock protein family A (Hsp70) member 8)
- SNAP25 (synaptosome associated protein 25)
- HEATR1 (HEAT repeat containing 1)
- ADCY7 (adenylate cyclase 7)
- SCAF4 (SR-related CTD associated factor 4)
- HTATIP2 (HIV-1 Tat interactive protein 2)
